CPC015 A549 24H-toremifene-10.0
Homo sapiens, Enrichr library LINCS L1000 Chem Pert

Set type: genes differentially expressed after treatment with a drug or compound
Resource: https://clue.io/

Up-regulated or higher (65):
AGL, CMPK1, GTF2H3, CFAP45, PSG1, ANXA11, CDK2, ITGA10, PROM1, EP400, NOTCH1, CBFA2T2, EDA, EPRS1, CA12, CIZ1, DNAJC9, NPR2, KIAA0753, TRIM2, ALMS1, TMEM230, APMAP, NR0B2, ATP5PF,
B9D2, NEU2, MKNK1, EAPP, ADAM20, CLTA, GUCY1B1, BATF, AGPAT4, DSN1, NAXD, CRISP1, WIPI1, PTGER4, CDC14B, STAMBP, AOX1, GNB5, HUS1, DLGAP1, PROS1, CACYBP, GUCY1B2, CACNA1D, SEC22B,
CHRDL1, DLGAP4, NQO2, MLLT11, CHERP, UFM1, GFAP, EPHA3, NR0B1, CD163, HNRNPA3, ARHGAP28, ABL1, DSG2, VAT1

Down-regulated or lower (29):
- CEP85 (centrosomal protein 85)
- PIK3C2B (phosphatidylinositol-4-phosphate 3-kinase catalytic subunit type 2 beta)
- ATRX (ATRX chromatin remodeler)
- RAB11B (RAB11B, member RAS oncogene family)
- ADAM3A (ADAM metallopeptidase domain 3A (pseudogene))
- ASCC3 (activating signal cointegrator 1 complex subunit 3)
- CAPZA2 (capping actin protein of muscle Z-line subunit alpha 2)
- DNAI2 (dynein axonemal intermediate chain 2)
- OXCT1 (3-oxoacid CoA-transferase 1)
- TAFAZZIN (tafazzin, phospholipid-lysophospholipid transacylase)
- PTPN21 (protein tyrosine phosphatase non-receptor type 21)
- TNIP1 (TNFAIP3 interacting protein 1)
- FAM20B (FAM20B glycosaminoglycan xylosylkinase)
- ABI2 (abl interactor 2)
- PDGFA (platelet derived growth factor subunit A)
- CD86 (CD86 molecule)
- SLC5A6 (solute carrier family 5 member 6)
- GAPDH (glyceraldehyde-3-phosphate dehydrogenase)
- DEFB1 (defensin beta 1)
- NRG1 (neuregulin 1)
- ARG2 (arginase 2)
- FTSJ1 (FtsJ RNA 2'-O-methyltransferase 1)
- ASMTL (acetylserotonin O-methyltransferase like)
- GNPDA1 (glucosamine-6-phosphate deaminase 1)
- DDX19A (DEAD-box helicase 19A)
- DRAP1 (DR1 associated protein 1)
- COL19A1 (collagen type XIX alpha 1 chain)
- ANGPT2 (angiopoietin 2)
- SNHG20 (small nucleolar RNA host gene 20)
